Organism: Homo sapiens
Source: BioGRID ORCS
Library: Avana (CRISPRn, knockout, Cas9)
Format: Pool, negative selection
Genes scored: 17670
Analysis: CERES
Hit criterion: Score.2 (FDR) < 0.05
Study: Meyers RM (2017), PMID 29083409

Hits (2022):
POLR2L, RAN, SNRPD1, YRDC, EEF2, CDC45, PRPF8, PSMB3, YARS1, SS18L2, KIF11, PHF5A, SNRPB, HNRNPK, SPC24, SF3A1, PSMB6, FARSB, PUF60, RPAIN, PCNA, PSMD14, UTP4, VCP, POLR2A,
PSMA3, CCT3, COPB1, RACK1, RUVBL1, CDC123, SARS1, KPNB1, DNAJC17, TBC1D3C, SRSF2, EIF2S1, ANKLE2, MED11, SNRNP200, PSMA6, POLR2J, NUP43, SF3B5, BUB3, WDR82, SOD2, RPL37, RPL23, ESPL1,
MAK16, CDK7, NOP56, PAFAH1B1, PSMA1, GINS2, DONSON, PSMD7, SF1, CHAF1B, SNRPF, WEE1, CDCA8, BUD31, VPS25, SCAP, NCBP2, ETF1, SMU1, WDR43, TSR1, XAB2, LSM2, SBDS, MED8,
INTS9, RNGTT, POLR2B, TUBB, SRSF7, TXNL4A, DBR1, RPS13, CHMP6, CCND1, RPL12, SUPT6H, LONP1, CSNK2B, RNPC3, RRM1, BUB1B, RPL8, XRCC6, BRF2, MYC, CDC23, INTS11, PSMB4, HAUS1,
SFPQ, NCAPG, RFC2, DHX37, DTL, RBM22, THAP1, PSMD3, POLR3K, POLR2E, PSMB5, NDC80, UBL5, TRRAP, GEMIN5, TOP2A, DNM2, MMS22L, RPA1, PRELID1, PRPF19, RPL18, POLR3A, PMPCA, CDC16,
EXOSC8, TANGO6, PDRG1, RPS11, FAU, COPB2, RCC1, DYNLRB1, SEC13, SRSF11, MED30, EXOSC4, POLR2I, UTP15, FBL, RPL4, DHDDS, PSMD6, COPA, TRAPPC1, SUPT5H, SNAPC3, TRMT112, PRPF31, PSMG4,
CPSF1, RPL27, NFS1, GPN2, OSGEP, ALG11, CPSF4, SNRPA1, ZMAT2, PPWD1, PRPF38A, CCT4, TARS1, DDB1, ATP6V0C, HAUS5, RPS6, NELFB, TTI2, LUC7L3, RPL24, SNAPC2, NARS1, GTF2B, PFDN2,
CENPK, MDN1, H3C15, COPS6, POLR1C, CDC20, CDC5L, RPS16, MED1, CENPW, SAE1, IMP3, AARS1, RBM25, PSMA5, POLR2D, YJU2, POLD3, DDX49, ARIH1, GINS1, RUVBL2, WDR18, PSMA2, CDC27,
SNAPC1, DCTN6, ATP6V1F, RFC3, SF3B4, TCP1, RPS15A, TFRC, WDR74, GPN1, EIF2B3, INTS3, KIF18A, ANAPC11, SOD1, CHERP, RPP21, RPAP1, DDX56, NAA50, NEDD8, ERH, TRAPPC3, FBXO5, COPS3,
RPS19, RPS9, RBM19, PMPCB, SNRPE, SPCS3, RPS17, BUD23, ROMO1, DHX15, DUT, XPO1, TONSL, RPL11, LRR1, RPL10A, ATP6V0B, SMARCB1, RPL9, CIAO3, AIRIM, SPOUT1, PELP1, HSPA9, RPL32,
DDX41, TMA16, EIF3I, KARS1, NOP9, DTYMK, POLR3H, SF3A2, SENP6, SDE2, HIRA, ELOB, POP5, KANSL3, NEDD1, MCM2, RBM39, CDC6, ELP3, EIF1AD, EIF3A, CLTC, CDK1, ATP2A2, THOC7,
RPS20, AURKB, CFAP298, COPS5, CWC22, SF3B3, EIF3G, SNU13, DHX8, LETM1, CHD4, SNRPC, SAP18, PWP2, RPA2, TNPO3, NUDT21, NIP7, POLR2F, EIF5, CDC7, ZPR1, FNTB, PSMD11, HSPE1,
CNOT3, SNRPD2, RPLP0, CHEK1, PSMA4, RPL3, RSL24D1, POLR2C, IARS1, SSRP1, MTOR, ANAPC2, SEH1L, COPG1, GTF3A, PDCD11, VARS1, YKT6, DYNC1H1, TRNT1, PCBP1, DDX10, RABGGTB, TPX2, MTREX,
UBE2M, ZNHIT2, EIF3D, RPL19, CENPN, SNIP1, BOP1, ACTL6A, LSM8, NSF, RPL17, SNW1, PRPF38B, DPAGT1, CAPZB, PSMD4, UFD1, RPS8, RRP12, GGPS1, ANAPC4, CLNS1A, GUK1, DAD1, SRSF3,
UBTF, IMP4, URB1, TTC27, KCTD10, QARS1, POLE2, CSE1L, HSPA5, SNRNP25, RPS28, ADSL, CENATAC, POLE, TRIAP1, NUP85, RMP64, TUT1, PCBP2, SRBD1, ACO2, LSM7, WARS1, RACGAP1, TAF1C,
THOC1, BYSL, ISY1, USP5, MIS18A, MRPL33, NUS1, SRP14, WDR55, RPL14, ATP1A1, GTPBP4, TRAPPC11, SNRNP35, LTO1, POLR3D, HARS1, CDT1, NLE1, CYC1, TBC1D3H, RPLP2, FEN1, RPL35, CDK9,
ELL, POLR1A, DHX33, TAF6, DNM1L, XRN2, PSMD13, IK, SSU72, RPL7A, RPS29, TICRR, NOL6, SART3, SPC25, PPP1R10, TBCB, RNMT, ORC6, GSPT1, PPP2CA, PCF11, U2AF2, EPRS1, SAP30BP,
KRI1, EIF4A3, INTS5, INTS7, BIRC5, ALG2, ISCU, SNAPC5, PSMB2, LYRM4, ATP6V1A, KIF23, ALDOA, INTS10, U2AF1, BAP1, PLK1, WDR5, NELFA, RRM2, ZNF830, SMG6, AK6, CPSF2, CHAF1A,
NOL10, RNF4, SYMPK, PPP1R8, NOP10, PRIM1, PSMG3, RCL1, IARS2, NOP58, ESF1, NACA, ARMC7, MFAP1, DYNC1I2, RPS24, RBBP5, CHMP2A, HDAC3, CKAP5, CRCP, TAF8, FOXA1, POLR3B, GARS1,
PTPN23, RPS14, ELAC2, GMPS, CTCF, TOMM22, VPS28, BRD4, WDR12, FOXD4, THOC5, WDR75, TTI1, HNRNPC, GTF2A2, PFDN6, CLP1, NCBP1, CRNKL1, NOC3L, MTBP, PFDN1, NVL, EIF3CL, NOL9,
TRAIP, YARS2, RPS25, DDX54, PAK1IP1, SMC2, E2F1, SNRNP27, MED17, ESR1, VHL, MCM5, NUP133, ATP6V1G1, NUP93, ZMAT5, MARS1, RPP40, CNIH4, CDK4, EIF4A1, RPA3, ARCN1, UPF1, GRPEL1,
EMC3, TIMELESS, USP36, NUP88, POLR2H, HINFP, TUBGCP5, PSMA7, ELP5, POLR3F, SMC3, KTI12, PGD, SLU7, TIMM44, MCM7, UBA2, CEP192, FCF1, TUBG1, ZBTB11, MED6, NPLOC4, PSMC5, ARL2,
GTF2F2, RBM14, EXOSC10, NUDC, DDX55, TOP3A, UTP3, KDM2A, TPR, RBM8A, AFG2B, SRSF1, CARS1, GTF2E1, HNRNPM, RPL5, SNRNP40, RPS3, PAM16, SEC61A1, ELP6, USPL1, UBE2I, GINS3, SBNO1,
WNK1, HNRNPU, BCLAF1, ZNHIT3, NIFK, RPL18A, TELO2, TUBGCP2, PPIL1, SNRNP70, RPL7, HYOU1, VPS37A, RAD21, PRPF6, CMTR1, VPS13D, RPS27A, SLC7A6OS, MVD, BMS1, PES1, NOP2, WDR7, INTS1,
CCDC174, GTF2E2, SMG1, MCL1, NOP16, CTNNBL1, AP2M1, URI1, CTDP1, HNRNPH1, CCNA2, TOMM40, EIF2B2, MED9, PSMG1, ACTR2, CHMP5, DDX47, TIMM10, DHPS, ESS2, COG3, TAMM41, HEATR1, SF3B2,
PLK4, GPS1, YPEL5, MCM4, SMN2, SUPV3L1, ANAPC13, NOC4L, UTP20, PFN1, GPN3, EXOSC2, INTS4, RPN1, COPS4, RIOK2, RIOK1, MED26, NOP14, FXN, DPH3, HSPD1, PAXBP1, HMGCS1, MED4,
EIF3B, FIP1L1, RABGGTA, PAF1, SF3A3, WBP11, SACM1L, MASTL, CDC40, EXOSC6, NUP205, EFTUD2, GRWD1, TOP1, PI4KA, RPS18, WDR73, PPP2R1A, PABPN1, PRPF4, CHCHD4, HYPK, CCT2, TRAPPC4, KRR1,
RRS1, ECD, SKIC8, PMF1, PKM, TOPBP1, HAUS6, PHB1, CACTIN, WDR77, ECT2, RPS12, COPS2, RPTOR, LARS1, NAA15, SRP54, POLD1, DCTN5, RPL13, GNL2, RRP7A, SDHB, RPP30, EMC4,
WDR3, RPP14, TRAPPC8, RPL27A, TFIP11, METTL14, EIF6, AURKA, RBBP8, ZNF207, PPP4C, ELP1, PPAN, COPZ1, EIF1, PPP1R15B, MRPL21, RPL36, PPIL4, IPO13, DMAP1, METTL3, BRIX1, AFG3L2, RANGAP1,
SASS6, TFDP1, POLR1F, RPL31, MED22, SF3B1, PRMT5, SNRPD3, POLR2G, NAF1, TUBGCP3, MRGBP, SUPT16H, GNB1L, TXN, MARCHF5, SNRPB2, EBNA1BP2, SCFD1, CCT5, ISCA2, NRDE2, PLRG1, DSN1, TAF5,
PPP6C, NUTF2, UFM1, RAD51, RARS2, PCID2, ABCF1, CDC42, GTF2A1, ZMYND8, PSMC3, NDUFS5, UBR4, EIF5A, MED18, GINS4, NOB1, PPP1R12A, NRF1, TSG101, RBM17, SRRM1, BRAT1, ATR, METTL16,
LSM6, SMC4, RPL26, POLR1B, ST20-MTHFS, RAE1, RSL1D1, MYBBP1A, MRPS21, ICE2, PPIE, GATA3, TRPM7, RFC5, VPS41, NAE1, SON, PAXIP1, CRLS1, PPP1R11, SYF2, RGPD6, TAF7, ZNF492, ABCE1,
EXOSC3, NRBP1, COX17, NAPA, MAD2L2, RBBP6, RBM28, AQR, RPL37A, RPL23A, MRPS5, AKIRIN2, NUP98, TBCA, NSA2, THOC3, TBCC, PSMG2, PIK3C3, CIAO2B, PHAX, INCENP, GBF1, CHORDC1, TMED7,
ANAPC5, EXOSC5, SUMO2, TBP, TFAP2C, RPS15, RBM48, ILF3, UBE2L3, EXOSC7, TTC1, TARDBP, RPS5, SNF8, KRABD5, BANF1, H2BC11, NMD3, SKP2, PRELID3B, DHFR, PDAP1, UBE2N, TBCD, MBTPS1,
CCT8, UPF2, MRPS11, INTS14, MRPS23, PRMT1, TUBB8, EMC7, IPO11, STX5, SHQ1, OIP5, AHCTF1, TTK, ARGLU1, DNAAF10, STX18, PSMC1, FARSA, RTCB, ANKRD20A2P, AFG2A, FMC1-LUC7L2, RPAP2, RRN3,
RBMXL1, NXF1, IPO7, LDB1, NUF2, SIN3A, GEMIN4, HAUS4, NHP2, DARS1, USP7, U2SURP, MRPL57, CDC37, UBA3, INTS15, FDPS, BRCA2, PSMC4, NDUFAB1, PNPT1, SART1, EEF1A1, SMARCE1, TARS2,
TUBGCP4, MFN2, EFL1, UBAP1, IPO9, MAT2A, PSMB1, PRPF40A, EEF1G, URM1, CYCS, AP2S1, CCDC86, PRRC2A, MIS12, NUP62, HNRNPL, SRSF10, HSF1, NFYC, LSM4, CMPK1, SETD1A, TPT1, KAT8,
VPS18, EMC1, ILF2, NDUFA6, POLA2, FDFT1, PPP1R2, XPO5, NOL7, CNOT1, TRAPPC5, ATP6V1E1, C19orf53, NCAPD2, NAA20, TIMM13, NSMCE3, DDX18, MRTO4, VIRMA, CCT6A, RPS3A, PAICS, ZBTB35, YBX1,
PRC1, RPL38, NSMCE1, PIK3R4, XRCC3, GAPDH, MCM3AP, EEF2KMT, MICOS10, NOL12, JAZF1, WDR70, NF2, DDOST, CCNH, HMGCR, NPAT, RPLP1, COPS8, RNPS1, SNUPN, SMNDC1, PSMC2, PSMD1, RPL15,
CIAO1, PSMD2, TBL3, SNRPG, TP53RK, MEPCE, RRP1, OGDH, CENPH, SRP72, DDX51, ZC3H18, PELO, MMS19, GJA3, LSG1, PPIL2, SCD, USP8, RPN2, EIF2B1, POLR2K, GEMIN6, BORA, RFT1,
PHB2, DR1, TUBA1C, PFAS, FAF2, RPS2, SGO1, ZNF559, PRPF3, BANP, LSM3, PLA2G10, PPAT, RPAP3, SMC5, EP400, YY1, WDR24, TLN1, SETDB1, TSEN54, ZNF407, SLC39A7, TINF2, COX7C,
ACLY, PSMC6, SKA3, FAM86B1, MRPS12, NDUFA11, ERCC2, MAEA, HGS, CEP131, LAMTOR4, GTF2H4, TSEN2, RTF1, PTCD3, MED21, SNRNP48, AQP7, COQ4, WDHD1, TSPYL5, THG1L, NDUFB6, LTV1, RPSA,
MARS2, DDX20, HAUS8, RPS23, MED24, CPSF3, UQCRH, WTAP, PYROXD1, EIF3H, UQCRC2, SRRT, SPRTN, ZNF217, NDOR1, DDX42, METTL17, CTU2, NDUFB4, CEBPZ, MRPS6, ICE1, KNL1, ALG14, SNAPC4,
ANAPC1, DNAJC8, MRPS16, VRK1, COASY, UBE2D3, EIF4G2, HAUS3, DDX23, NUP160, ZC3H8, NDUFS1, MRPS26, MRPL49, NOL8, HJURP, MED10, PGS1, NBPF3, NAT10, C19orf25, RBBP4, MRPS24, CUL1, MNAT1,
CHCHD1, MRPS22, SIVA1, XRCC5, TMEM258, STIL, UBC, CDK2, GNL3, TADA3, DHX9, H2BC13, ACACA, DIS3, PDCD6, MED28, EIF4E, GFER, SMG5, KAT5, ACTR8, POLR3C, SRPRB, RPS7, NSRP1,
SEC61G, HMGN2, ATP5ME, NDC1, TTC4, NDUFA8, MIS18BP1, ZNG1B, COG4, MCM6, RTTN, PPP1R7, OR1J1, RINT1, RAD51D, ARID1A, MRPL4, KRT8, GRB2, SUGP1, FASTKD5, GGTLC2, DDX27, TXNL4B, KIN,
MOCS3, OR4F4, EIF3E, SF3B6, PGAM1, RAD9A, SLC2A1, AHCY, ATP5F1D, MRPL43, CNN2, PNN, UQCRC1, PSMB7, SDHD, RRP9, ZCCHC9, EXOSC1, SRP19, MTPAP, INTS6, RPF2, ATP5F1B, PPARGC1B, GTF2F1,
CTR9, GMPPB, CDK12, CCAR1, KRT17, NUP54, CEP85, ITGB5, UBR5, MRPS25, HARS2, ANAPC15, VPS36, SEM1, CIAPIN1, EXOSC9, DDX5, NAA35, AARS2, SPATA31A6, YJU2B, DNAJA3, RBM15, ARPC4, WWTR1,
POLD2, UBA5, MRPS18B, SRFBP1, MYO1H, ATRIP, CFLAR, NOTCH2NLA, UBE2H, MRPL53, IFITM3, ELP2, MSTO1, NHLRC2, SRRM2, ATP6V1B2, RARS1, SGF29, DDX11, NBAS, MRPL38, POLR3E, CWF19L2, LCE1C, PTPA,
LAMTOR2, ELOF1, DCTN4, CSTF1, ACIN1, TAF2, TRMT6, PSMD8, UTP18, POTEG, POLR1E, MCRS1, GTF2H1, ADNP, PREB, DHX16, ADSS2, SPDL1, NUP155, POP7, SKP1, RMI1, TMED2, PTBP1, NELFE,
POP1, TEX10, CENPA, EIF3F, SRP68, ATP5F1E, MRPS14, VPS33A, SYS1, WDR46, YTHDC1, BCAS2, EIF2B4, SMARCA4, MAU2, NKAPD1, ABT1, RPL17-C18orf32, ENO1, RBM42, ANKRD11, RRAGA, RRP15, ALG1L1P, GOSR2,
RPL6, RPS27, CHMP7, ATXN7L3, ORC1, KCMF1, UTP6, IBA57, ATP5MF, ATF4, CS, UTP23, NOC2L, DDX59, SRSF6, RPL34, NUP35, TAF1B, KLC2, PPRC1, UTP11, HDAC1, MRPL12, COA7, EXOC1,
EIF4B, EIF3M, TIPIN, MRPS7, UTP25, MZT1, DDX24, MRPL10, DDX6, MVK, CENPT, HAPSTR1, CABIN1, CCNK, MCM3, OR2T3, DLD, PDCD2, MED7, PET117, ZFP69B, VMP1, NDUFB7, NCAPH, UNC50,
MRPS10, CWC25, DNAJB6, ZNF335, MPHOSPH10, RAD17, SFSWAP, LRPPRC, MRPS31, NOP53, SDHC, SEC16A, MED19, BRF1, NDUFB8, ALG1, EXOC3, NOM1, PABPC1, MRPL39, RUMY2, DICER1, TTF2, VPS51, NUP58,
TMSB10, UQCRFS1, CRAMP1, COPE, NOA1, CDC73, CDK11A, EWSR1, MRPL41, PAGR1, ZW10, NAA25, NUDCD3, H2BC6, GCN1, ZNHIT6, MAD2L1, HAMP, HLA-C, CPSF6, GFM1, MRPL14, CDIPT, TMX2, BNIP1,
OR5K2, INS, INTS12, CUL3, PRORP, TOE1, MED29, GLRX5, RPF1, GOLGA8K, NASP, DCTN3, ATIC, FAM32A, YAE1, WDR26, EP300, DCAF4, AGAP6, TRA2B, NUP214, MRPL18, NDUFB3, CASZ1, LINC03124,
ATP1B3, CSNK1A1, EIF4G1, ERAL1, FGF10, ZNF687, UQCRB, STAT5A, PALB2, KMT2D, PYM1, TUBGCP6, MST1, LRRC37A3, GTF3C2, RAB7A, INTS2, USP10, TOMM20, SDAD1, GATAD2A, POGZ, AATF, INTS8, HSPE1-MOB4,
SERBP1, CENPC, EIF2S2, TEAD3, METAP2, CNOT9, PPP1CB, RAB10, PPY, BUB1, TERF1, LENG8, SARNP, EIF2B5, GTF3C6, CEP43, NOL11, MRPS9, ZFP90, C9orf78, NDUFA10, DHX36, INTS13, MRPS27, POU5F1B,
NUP107, ACTR10, MLST8, MRPL16, GLE1, 729574, CFAP20, EXOC4, COG2, SEC61B, NIPBL, REV3L, NPB, KRTAP5-7, BRPF1, SLC25A3, TSC22D2, RBAK-RBAKDN, SARS2, MRPL40, PDCD7, TICAM2, TEDC1, TSEN34, RPL41,
EEF1B2, THAP11, CPOX, MRPL54, SDHAF2, GOLGA6A, UBXN4, NDUFA2, VMA22, BDP1, MRPL20, GRSF1, MED20, KRT10, NAMPT, YEATS4, RNF40, URB2, STON1-GTF2A1L, FAM25G, CCDC137, H2AC20, COX5B, TERF2, SAMM50,
SUGT1, RANBP2, PDE4DIP, EPN3, UFL1, LIN54, ZC3H3, TGS1, C1D, ANKRD49, TPI1, BCL2L1, LMO4, MRPS18C, MCMBP, CHMP1A, EXOC7, CCNL1, C1QBP, STRIP1, ZNF253, GAR1, ACTR6, NUMA1, ISG20L2,
BRCA1, USF2, STRN, H3C13, RNF8, ASF1B, METTL1, OR7A17, TNNT2, GMNN, EIF3L, SDHA, SLC25A10, MRPL28, HSD17B12, SMG7, SRCAP, PPA1, MRPL27, H2BC4, FARS2, ZNF254, GAK, CXXC1, SLBP,
DDX19B, UBE2C, PTDSS1, PWP1, NDUFS8, PSMD12, RNF168, ZNG1C, OXA1L, MED27, E2F6, TSFM, DLG1, RBM5, RNF20, ADRM1, PFDN5, DNMT1, GOLGA6L1, CBX1, SPCS2, MIMS1, GART, RBM4, COX5A,
GTF2H2C, ZFPM1, TUBA1B, PC, RPS19BP1, IFITM2, DLG5, MRPL3, H2AX, ZNF317, CPNE7, COXFA4, MED31, VARS2, NCOA5, GTF3C5, PDCD6IP, DAZAP1, PPP1CA, GEMIN7, H3-3A, SMCHD1, NCAPG2, GTF3C1, TADA1,
PPP2R3C, LSM10, FNTA, NDUFB10, TEPSIN, CCDC9, SURF6, LRRC37B, SRP9, EARS2, MEN1, MAPK6, ARPC3, NOPCHAP1, HMGB1, ATP6V1D, TRPS1, TENT4B, MRPL36, FDX1, RAD51C, PSME1, OLFML3, CCDC12, E4F1,
INO80, OSTC, RRAGC, BECN1, RPL7L1, PEX26, BCL6, DDRGK1, MRPS34, CREBBP, NUBP1, RPE, TAF6L, MBD3, DIMT1, ATP6V1H, NDUFV2, WDR25, CHKA, SLC25A28, RBM27, KANSL2, MRPS35, CCDC51, TADA2B,
SUZ12, NOLC1, JMJD6, VMA12, MRPL15, ZC3H13, TRMT10C, NUCB1, AAAS, NDUFS2, DDX52, NFRKB, DOHH, ASF1A, ZNF676, ACTR1B, FPGS, HSCB, RPL36AL, MED16, NUCLEOLIN, AHCYL1, VPS16, NDUFAF3, TCERG1,
MED25, ARPC2, LARS2, SDC1, RRP36, VPS72, TAF10, MRPS18A, PIAS1, SPDYE1, CHTF8, BRIP1, CLDND1, ATP5PB, RAC1, LIN52, RPS21, ZWINT, CCT7, RHEB, QRSL1, SLC3A2, ANAPC10, TUBE1, MYADM,
PLEKHG3, WAC, RPIA, ALYREF, BARD1, PTPN11, SPDEF, MRPS2, CCNB1, DIDO1, WDR4, MIOS, DPH2, BTBD9, CINP, GSTT2B, CCDC59, MOG, BET1, OR1D2, ZNF442, OR11H1, CYS1, DPH1, CNOT2,
GALP, CXCL14, PEX1, GABPA, H2BC3, ZGPAT, MRPL17, DDX19A, NFYB, MRPL2, ETFB, ATP5F1A, ZBTB17, PPAN-P2RY11, VPS29, CCP110, LEMD2, TOX4, TIGD1, SRF, PCYT1A, NPIPA1, NCAPD3, CUL2, PSAT1,
DLST, BRD2, HBS1L, GTF2H3, ACTR1A, MRPL45, CLUH, SPATA31G1, HAO2, ITGB7, H2AC8, MTRNR2L8, OTOP1, CYB5R4, ZNF382, STRAP, RREB1, DDX46, CCNL2, H3-5, TAF13, CRKL, MRPL32, TFB2M, RPP38,
TLE3, SSBP3, SRPRA, H2AZ1, MRPL55, CHMP3, IFT70A, DGCR8, MRPL24, SIGLEC14, BCAR1, LSP1, PSMD9, PCMTD2, IREB2, GTF3C3, RBM38, PRAMEF6, ACSL3, ARRB1, MED15, TMEM184A, RBX1, CIMIP2A, TAF1A,
PYURF, SUPT20H, ATL2, LSM11, PEX6, COX6C, UFSP2, ACTR3, GPR61, NBEAL1, PCNX3, SETD2, BCL9, TRMT5, YAP1, CDRT15P3, EED, IRX3, KANSL1, RING1, KLF16, KRT6A, QRICH1, OR1E2, DCTN1,
OR7D4, ABCG1, IGSF3, POTEI, FOXD4L6, RCOR1, DCTN2, UBE2Z, ZZZ3, ZRANB2, WBP4, TEFM, TACC3, CLASRP, DPPA2, RTF2, LIAS, UQCRQ, RBM33, NUBP2, CENPE, DENR, CDCA5, MKRN1, ZNF652,
CLPX, PPP4R2, MTRNR2L1, CDYL, CPAMD8, TLK2, UBA52, CDAN1, ATP5MG, COA6, GRHL2, NBPF11, PTMA, KCTD2, STIMATE-MUSTN1, REXO2, ZNF658, USP39, ZNF133, H3-3B, MKNK1, NUDT4, NPM1, RAB11A, IFNLR1,
AKIRIN1, SLC7A8, SMAGP, TIMCC, IDH3A, SAP130, POP4, NIPAL2, KEAP1, MRPL34, BCS1L, FRG2, DCLRE1B, EXOC2, ASPM, MAF1, YWHAZ, ARGFX, ORC3, TSSK3, H2BC14, NUP153, MICOS13, TADA2A, VPS39,
PKMYT1, CEP152, EIF5B, UROD, DHODH, KCNA10, THOC6, DDX1, COX10, RNF5, CLPS, MRPL23, PLEKHN1, LSM12, ELAVL1, COIL, HECTD1, MAGOH, FOXC2, MRPL1, LURAP1L, SPTLC1, MRPL51, KLHDC8A, COG8,
GCSH, THAP12, TUBB4B, OR4E2, GLMN, LTB4R2, IHO1, MRPL35, DRG1, ZNG1E, CEP135, RTRAF, CCDC85B, SLC30A9, ACHE, UBE4B, CTBP2, MANF, ZNF574, COX18, C6orf15, SPDYE2, ARFRP1, PDK2, TUBA1A,
FBLIM1, GYS1, DRAP1, WDR45B, CRIPTO, CWC27, UBE2O, EDC4, ZNF728, CHGA, OVGP1, RCC1L, OR6F1, KDM8, SEPHS1, SEC63, COX19, EIF3J, RNF14, PRDM10, POLRMT, HAPLN2, TBC1D3B, CPAP, YEATS2,
LAMTOR3, TGIF2-RAB5IF, LAMTOR1, PTP4A2, LSM5, BRMS1, NCAPH2, NDUFAF8, ZNF468, COQ7, NOS1AP, NSL1, NDUFAF1, CLSPN, SLC39A5, MINDY2, RGP1, TWNK, ARID2, HES1, COQ5, SLC7A5, TMEM127, POLR1H, NCKAP1,
FAM161B, UBE2S, NDUFC2, ZBTB7A, ANKS6, CYFIP1, RPL28, ATP6V0D1, SYT1, XRN1, DPPA5, AURKAIP1, TMT1A, ATP5F1C, COX6A1, ZFR, SLC25A26, TMEM132A, ZCRB1, USE1, AGO2, DVL3

Screen: Cell-essential genes in HCC1428
To identify gene hits at an FDR < 0.05, ORCS estimated FDRs for the CERES Avana dataset using customized gold-standard positive and negative sets of genes. The custom positive set included genes essential in at least 90% of cell lines in both the CERES Avana dataset (PMID:29083409) and the 10 lines included in Bertomeu et al. (PMID:29038160). The custom negative set included genes essential in zero cell lines from one of the two datasets and in <=10% of the other dataset.
Cells: HCC1428 (Breast Cancer Cell Line)
Setup: Timecourse, 21 Days
Phenotype: cell proliferation
